Gene set: LJP005 MCF7 3H-withaferin-a-3.33
Species: Homo sapiens
Database: Enrichr library LINCS L1000 Chem Pert
Set type: genes differentially expressed after treatment with a drug or compound
Resource: https://clue.io/

Up-regulated or higher (61):
ARC, ATF3, AUTS2, C2, CEACAM6, CFD, CHEK2, COL6A2, CRELD2, DACH1, DNAJB1, EGR1, EGR3, FOSL1, FYN, GADD45B, GARRE1, GATM, GPX2, GRIA2, GSDMB, H1-10, HBB, HLA-DPA1, HMOX1,
HSPA1A, HSPA6, IFI27, IGF2BP3, JUN, LAMA3, LDLR, ME1, MS4A6A, NEFL, NEFM, NETO2, NR4A1, NRN1, ORC1, PENK, PLBD1, PNMA2, PPP1R15A, RPS4Y1, SERPING1, SLC2A3, SNAP25, SOX9, SPINK1,
STMN2, TAC1, TCN1, TMEM176A, TMEM176B, TSPAN8, TYMP, UBE2L6, UCHL1, USP6NL, WNT5B

Down-regulated or lower (58):
CAV1 KRT81 DUSP1 PLCB4 PTGER4 TFRC OXA1L CD44 FGFR2 GRAMD2B ABLIM1 COL4A5 SPOCK1 SERPINE2 MAP7 WFDC1 THBS1 ZDHHC6 LGR4 OPN3 TRD SLC38A1 RBP4 ANK3 LITAF
TGFBR3 MPZL2 IGF1R LYZ GDF15 XIST CYP4B1 CCN2 SFRP1 CMAHP NFIB FOS ADRB2 SYNJ2 TGFBR2 SERPINA1 CADM1 TRPS1 SCGB2A2 FAS SLC39A8 F2R LRIG1 VTCN1 VLDLR
CTBP2 FHL1 CD24 ALB BHLHE41 SGK1 NFKBIA PLPP2
